# LJP006 MDAMB231 24H-dasatinib-3.33

Organism: Homo sapiens
Source: Enrichr library LINCS L1000 Chem Pert
Set type: genes differentially expressed after treatment with a drug or compound
Resource: https://clue.io/

Up-regulated or higher (95):
- ABCC3 (ATP binding cassette subfamily C member 3)
- ACKR3 (atypical chemokine receptor 3)
- AGR2 (anterior gradient 2, protein disulphide isomerase family member)
- AKR1C1 (aldo-keto reductase family 1 member C1)
- ALDOC (aldolase, fructose-bisphosphate C)
- ASS1 (argininosuccinate synthase 1)
- BNIP3 (BCL2 interacting protein 3)
- BNIP3L (BCL2 interacting protein 3 like)
- BST2 (bone marrow stromal cell antigen 2)
- C1RL (complement C1r subcomponent like)
- CACNA2D2 (calcium voltage-gated channel auxiliary subunit alpha2delta 2)
- CBLB (Cbl proto-oncogene B)
- CCNG2 (cyclin G2)
- CD74 (CD74 molecule)
- CDH11 (cadherin 11)
- CES1 (carboxylesterase 1)
- CLU (clusterin)
- COPB1 (coat protein complex I subunit beta 1)
- DDIT4 (DNA damage inducible transcript 4)
- DEPTOR (DEP domain containing MTOR interacting protein)
- DHCR24 (24-dehydrocholesterol reductase)
- DLK1 (delta like non-canonical Notch ligand 1)
- EEIG1 (estrogen-induced osteoclastogenesis regulator 1)
- EFNA1 (ephrin A1)
- EPHX1 (epoxide hydrolase 1)
- ETV1 (ETS variant transcription factor 1)
- FCGBP (Fc gamma binding protein)
- FOXF1 (forkhead box F1)
- FOXO4 (forkhead box O4)
- GAS1 (growth arrest specific 1)
- GBP2 (guanylate binding protein 2)
- GLRX (glutaredoxin)
- GSTM3 (glutathione S-transferase mu 3)
- HBP1 (HMG-box transcription factor 1)
- HLA-DMA (major histocompatibility complex, class II, DM alpha)
- HLA-DRB1 (major histocompatibility complex, class II, DR beta 1)
- HMGCS1 (3-hydroxy-3-methylglutaryl-CoA synthase 1)
- HSPB8 (heat shock protein family B (small) member 8)
- IFITM1 (interferon induced transmembrane protein 1)
- IQGAP2 (IQ motif containing GTPase activating protein 2)
- ITGAV (integrin subunit alpha V)
- ITM2C (integral membrane protein 2C)
- KDELR3 (KDEL endoplasmic reticulum protein retention receptor 3)
- KDM3A (lysine demethylase 3A)
- LDLR (low density lipoprotein receptor)
- LMBRD1 (LMBR1 domain containing 1)
- LMO3 (LIM domain only 3)
- LPIN1 (lipin 1)
- LTBP3 (latent transforming growth factor beta binding protein 3)
- LXN (latexin)
- MAF (MAF bZIP transcription factor)
- MAGED1 (MAGE family member D1)
- MAGED2 (MAGE family member D2)
- MAN1A1 (mannosidase alpha class 1A member 1)
- ME1 (malic enzyme 1)
- MSMO1 (methylsterol monooxygenase 1)
- MTSS1 (MTSS I-BAR domain containing 1)
- MXI1 (MAX interactor 1, dimerization protein)
- MXRA5 (matrix remodeling associated 5)
- NUPR1 (nuclear protein 1, transcriptional regulator)
- ORAI3 (ORAI calcium release-activated calcium modulator 3)
- PBXIP1 (PBX homeobox interacting protein 1)
- PENK (proenkephalin)
- PIK3IP1 (phosphoinositide-3-kinase interacting protein 1)
- PLPP3 (phospholipid phosphatase 3)
- PRDX2 (peroxiredoxin 2)
- PROS1 (protein S)
- RALGDS (ral guanine nucleotide dissociation stimulator)
- RAP1GAP (RAP1 GTPase activating protein)
- RGS1 (regulator of G protein signaling 1)
- ROBO1 (roundabout guidance receptor 1)
- SARAF (store-operated calcium entry associated regulatory factor)
- SCD (stearoyl-CoA desaturase)
- SDCBP (syndecan binding protein)
- SELENBP1 (selenium binding protein 1)
- SERPINI1 (serpin family I member 1)
- SLC2A10 (solute carrier family 2 member 10)
- SLC67A1 (solute carrier family 67 member 1)
- SLC6A8 (solute carrier family 6 member 8)
- SOX4 (SRY-box transcription factor 4)
- STXBP2 (syntaxin binding protein 2)
- SULT1A1 (sulfotransferase family 1A member 1)
- SULT1C2 (sulfotransferase family 1C member 2)
- TBX3 (T-box transcription factor 3)
- TFPI (tissue factor pathway inhibitor)
- THAP11 (THAP domain containing 11)
- TMEM59 (transmembrane protein 59)
- TMT1A (thiol methyltransferase 1A)
- TPP1 (tripeptidyl peptidase 1)
- TRIM2 (tripartite motif containing 2)
- TSC22D3 (TSC22 domain family member 3)
- TST (thiosulfate sulfurtransferase)
- TUBA1A (tubulin alpha 1a)
- VCAM1 (vascular cell adhesion molecule 1)
- XIST (X inactive specific transcript)

Down-regulated or lower (86):
FABP7 CCND2 MCM6 SLC1A4 DLGAP5 SERPINE1 ITGA6 GRB14 PLK1 CLTB S100A9 SUV39H1 POLE2 DTL CCL19 CD24 TMX1 GINS2 DKK1 TRIP13 CDK1 RRM2 GGH MCM4 DONSON
KRT14 SLC7A1 LMNB1 UBE2C CDC42 ASRGL1 VRK1 FOSL1 AXL BOP1 RCAN1 RBBP8 DBF4 CDKN3 YKT6 CTPS1 KIF20A FEN1 PRKAG2 ZWINT EZH2 BIRC5 CEP55 AGPAT5 CRIM1
MYBL1 CCND1 TMPO MCM3 SLC43A3 CDC25A PCNA CCNA2 SRSF6 CXCL13 GINS1 RFC3 CDC6 RPIA MCM10 EREG LMNB2 TIPIN SPDL1 TBC1D1 CENPU SERPINB2 TACC3 PLAC8 SNRNP40
CTNNAL1 SHCBP1 PEA15 TACSTD2 NUSAP1 NOTCH2 TPX2 PARP2 PRPF4 AREG FABP5
